SA-1457103
Homo sapiens, Enrichr library LINCS L1000 Chem Pert Consensus Sigs

Set type: genes differentially expressed after treatment with a drug or compound
Resource: https://maayanlab.cloud/sigcom-lincs/#/Download

Up-regulated or higher (245):
PLEKHB1 CAPN6 PLP1 MCM3 STX7 YES1 C3 GALNT1 PRKD3 PPIF SCG2 TRMT11 PDLIM3 LAMP5 CLDN3 CHPT1 CLDN7 GAS1 TGFBR3 DMD SLC43A3 DHRS2 TP53BP1 EMP1 ELF5
RRM2 PDZRN3 PCP4 MRPS30 GRAMD2B KLF9 BAALC UGT2B17 ESR1 VCAM1 MFAP5 RGS4 CP DLC1 CALHM2 TNFAIP3 ST6GALNAC5 THBS1 GRIA2 PDGFRA CRABP1 TP53BP2 BTG3 OGDHL TSPYL4
MAST4 TENT5A VPS35 HNRNPAB CCL4 MSLN SMARCA2 PAM RBPMS SLC26A2 ID4 DCPH1 UBL3 PLAT SLC1A1 MGP ADAMTS1 PRKACB HLTF HAPLN1 PHYH PLAGL1 ZWINT OXR1 SLC27A2
ATP6V1B2 HMGCS2 TSPAN6 PROM1 WWP2 MAP7 GPD1L MPPED2 DUSP2 AUTS2 CTPS1 RPIA GOLGA8A RFTN1 OBSL1 DOK5 SLC20A1 SCG5 EFHD1 SASH1 DTL XYLT1 MACF1 ZNF331 TYMS
CD320 FAM216A WT1 MEIS1 GUCA2A ECHDC2 CLDN10 PRPF19 ATP10A KIF1B SELENOP OLFML3 JAM3 APOBEC3B LMO3 TRAF5 SMC1A ABAT GPRC5B LAPTM4B SPON1 CHI3L2 KRT23 SLC1A3 AKT3
PHACTR2 FARP1 CCNE2 CDH2 STK26 COL9A3 ATP1A1 NCALD STAT1 VLDLR PLSCR4 FOXG1 PNMA8A CDK5R1 C1QTNF3 AQP8 DDX21 CTSO UGT2B15 BHLHE41 ARMCX1 MAGEA6 DLST CCDC47 GCH1
CACNB2 ENPP1 HACL2 SELENBP1 PTTG1IP TRPS1 LPXN MUC16 DHFR CDH11 PTGIS UGT2B28 GATM HSPH1 WDR1 CRNKL1 MAGEA3 LMNB1 KCNE4 COL6A1 PCSK1 GCG CD59 FAM107A SCRG1
PRL PARP2 GPX7 GINS1 GNAS EGR3 PCLAF SORL1 HPGD MELK TOX MEP1A FXYD6 ATP9A PRUNE2 TOP2A CHGB PODXL TEX10 EMX2 RET TASOR2 GUCY1A1 STAP1 SLC46A3
PTX3 KRT7 QPRT PSCA MBOAT2 PCK2 SPIB SCGN NPR3 ARMCX6 PHLPP2 ATP13A3 POSTN HMMR ISLR FOLR1 FBXO11 CXCL12 PURA BCAT1 SLC26A3 ARHGDIB MCOLN1 MAMLD1 CLIC4
ASCL1 NR4A1 RHOBTB3 GINS2 MAN2B1 CD200 NFKB2 STK38L ITM2A IL17RB TMT1A PXDN MBP EPYC IL33R SLIT2 PCK1 MAGEA12 REEP1 OLR1

Down-regulated or lower (243):
ABCC3, ADAM9, ADH1B, ADM, AHNAK2, AKR1B1, AKR1B10, AKR1C1, AKR1C2, ALDH1A1, ALOX5, ANXA1, ANXA3, AQP3, AQP9, ARG1, ARID1A, ARL4A, ATP1A2, AZU1, BIK, BIRC3, BMP4, BUD31, C5,
CALML3, CASP2, CAV1, CAV2, CCL17, CCL20, CCL5, CD1B, CD1E, CD36, CD52, CDC42SE1, CDCA4, CDKN1A, CEBPG, CFD, CHAC1, CHMP4A, CKM, CLC, CLCA2, CLEC2B, CLEC4A, CNN2, COCH,
COL17A1, COL18A1, COXFA4, CPA3, CRYBG1, CSF2RB, CST7, CSTA, CTSG, CTSH, CXCL1, CXCL5, CXCL8, CYP4B1, DDX3Y, DEFA4, DEFB1, DEGS1, DKK3, DMBT1, DPY19L1, DUOX2, EFEMP1, EIF1AY, ENO3,
EPHA2, EPHX1, F3, FABP4, FABP5, FADS3, FBLN1, FCGR3B, FGG, FGR, FKBP9, FLG, FLRT3, FOXF2, FOXO1, FSTL1, FZD5, G0S2, GALC, GCLM, GCNT3, GDF15, GJA1, GNG11, GPC1,
GPR87, GPX1, GPX2, GPX4, GRN, GSTP1, HACD3, HAL, HDAC4, HGD, HHEX, HMG20B, HMOX1, HNRNPH1, HSD11B1, ID1, IDH1, IDO1, IFI6, IGF2BP3, IGFBP6, IL15, IL1RN, IPO13, IRS1,
ITGA6, ITGAE, ITGAM, JAG1, JAG2, JCHAIN, KCNQ1, KDM5D, KLF5, KLK11, KRT1, KRT10, KRT13, KRT14, KRT15, KRT17, KRT5, KRT6A, KRT6B, KYNU, LCN2, LSM5, LST1, LTBP1, LY96,
LYZ, MALL, MAOA, METTL5, MFSD12, MID1IP1, MMP12, MNDA, MSN, MT1X, MTCL1, MZT2A, NBEAL2, NCF2, NMU, NOTCH3, NQO1, NQO2, NR2F1, NRP1, NT5E, NXN, OAZ1, OLFM1, OLFM4,
P2RY14, PCSK5, PDIA4, PDZD8, PERP, PGD, PHF20, PIR, PKP1, PKP4, POLR2I, POLR2L, PRG2, PRKAR2B, QPCT, RDH11, REG1A, RGCC, RNASE2, RNASE3, RNF141, RPL36, RPS4Y1, RPS6KA2, S100A12,
S100A2, S100A8, S100A9, SAT1, SDC1, SELENOW, SERPINB2, SERPINB5, SFN, SH3BGRL3, SLC48A1, SLC7A11, SORD, SPINK1, SPOCK1, TACSTD2, TBX3, TCN1, TECR, TESC, TGFA, TGM2, TLE5, TMC5, TMEM14B,
TMEM45A, TP63, TPD52L2, TPSAB1, TPSB2, TRIM16, TRIM29, TSPAN8, TUBA4A, TUBB2A, TXNIP, TYROBP, UPP1, UQCR11, VNN1, VWF, WNT5A, ZFP36L1
